Genes Up-Regulated In Pons Of 28 Week Old Atxn 1 154Q/2Q KI Mice Treated With ASO Vs Vehicle GSE114674
Homo sapiens, Enrichr library HDSigDB Human 2021

Study: GSE114674
Set type: gene signatures collected for Huntington's disease research
Resource: https://www.hdinhd.org/

Genes (797):
MAPKAPK3, GRIN2C, SORBS1, XYLT1, H2BC6, PEX5L, GBX2, MMD2, LFNG, JUN, CRH, NAPRT, H2BC11, LACC1, CCDC187, EMP2, FDPS, JCAD, EGFR, LBX1, MYORG, ABCC12, STAP2, KCNS3, PROS1,
NRP2, MDFIC2, OPRD1, PNPLA7, MVD, ST3GAL1, SLC16A1, CD48, TMEM176A, TPRKB, DNHD1, QKI, KIF1C, MAP7, MDGA1, RASGRP3, NBL1, TIMP4, SHE, AK4P3, UTRN, CCR5, CBS, CPNE2, OSMR,
CIDEB, NR2F6, ELF4, NRARP, NRP1, MARF1, ROBO4, SCD, EPS8L2, GPR139, NPAS1, KCNJ14, ARHGDIB, NAT8B, CCP110, NEFM, CCDC3, SLC39A4, PDYN, HMGCS1, PPP1R3C, VWA1, IGDCC4, SLC16A6, FAM227B,
PTAFR, IGHG1, FARP1, LZTS1, ITGAX, VXN, AQP4, DAAM2, ETNPPL, KIF5C, TNXB, UTP14A, TMEM229A, ADGRE1, ABCC3, TNXA, SEMA5A, LSR, EPN2, SEPTIN11, KLF4, CASTOR1, TRIM59, ESAM, CA2,
NWD1, PKP4, SC5D, RGCC, STARD8, HSPB1, GNA13, CMTM5, TP53INP2, SOX18, KAZN, PITPNC1, TMT1A, TPCN1, HRH3, PRSS23, TLCD3A, PGLYRP1, CCDC78, FGF11, PEAR1, IP6K3, MMP12, PHLPP1, VDR,
DYNC1LI2, ANXA2P2, CYP26B1, NPPC, EPS8, HLA-DMA, CLU, LCAT, RIDA, OLFM4, ATP13A4, TSPAN14, PLAT, CHAT, MED20, ITPR3, NTSR2, H2BC5, CALN1, TINAGL1, LAPTM5, FCGR2A, NPR1, IL2RG, IGHM,
SLC18A3, THRSP, IRF2BP2, TMEM39A, TAFA3, IGSF1, KCNK3, FCER1G, NDOR1, CPNE9, SEMA7A, TIE1, MLC1, LILRB5, CD93, PSMB9, PMEPA1, IFI30, SPP1, CD34, ARAP1, GLUL, FOXF2, GBP5, JAML,
ADGRE2, PPP1CC, METRN, IGFBP7, ADAMTSL2, HEXB, ACSL6, LAIR1, PAQR7, NNAT, CYP51A1, GAL3ST1, ABLIM1, FRMD8, NIBAN2, RNASE1, HPSE, NCKAP1L, SPPL2B, HCLS1, EMCN, GPR35, PRELP, DAPP1, CHI3L1,
PLA2G7, ATP8A2, LITAF, TEC, LGALS3, HSD11B1, CST7, PALM3, SLC36A1, FADS1, H2BC4, SLC11A1, ARAP3, BACE1, FBLIM1, LILRA3, PODXL, UCP2, GULOP, LILRB1, MYH7, APOE, TGFBR1, CYTH4, NES,
ARHGAP45, RCSD1, S1PR3, GRM4, GGT5, FAM20A, NECAB2, SEMA6D, LXN, GSG1L, FMNL3, MFRP, LHX4, SH3BGR, GARRE1, HPGD, F3, PRR18, CPD, RGS5, ARHGEF26, SYNM, ENTPD2, C3AR1, NSDHL,
INF2, SQLE, RNF182, DHCR24, MMP19, SDK2, TESC, ATF3, TMEM176B, TRIL, NAIP, PXDC1, PPM1J, AK4, SLC10A4, QPRT, SOX2-OT, UTS2B, SLFN5, SLC7A10, SDC4, GAL, LRRC8A, ELOVL1, SLC29A4,
PRDX6, TNIP1, TMPRSS7, CD44, SLC6A9, SLC14A2, GJB6, SH3PXD2B, FABP5P3, MSMO1, TMEM47, NPL, CD33, GASK1B, ENG, SMAD7, CGNL1, WNT7B, HPGDS, ETS1, TNS1, SLC37A2, FXYD1, MNDA, NEAT1,
PHKG1, CD38, EPHA2, VEGFA, LRRK1, WFDC1, LY86, ADD3, CCL3, SLCO2B1, TLCD1, NOS3, AHNAK2, POU2F2, SLC2A1, PDE8A, SRGAP1, CDC42EP2, ALS2CL, LMX1B, GGTA1, NGFR, LILRA1, CTSH, NTRK1,
RINL, NAT8, VSIR, ERBIN, EOGT, MOBP, ACVRL1, ELOVL5, VSTM4, GRM2, NECAP2, ST6GALNAC2, LDLR, COL6A5, IER5L, CD300C, BHLHE41, TBC1D16, ABHD4, SMTNL2, DBI, CAPG, IGSF21, UNC13C, GFOD1,
TGM1, S100A10, CTXND1, SMO, IRX4, DHRS3, COL14A1, NOTCH4, PTPRVP, ITGA1, CLDN11, ITGA6, ATP1A2, SLC6A2, MYO5B, STON2, CCDC190, CBLN1, RASIP1, UNC13D, AGT, MT2A, DMP1, PIWIL2, SPOCK2,
ICAM2, LPL, LRIG1, FCRL2, TP63, MID1IP1, JOSD2, CD14, GRID2IP, UNC5B, TMBIM1, DBH, GNAL, KLF10, CRIPTO, ZNF366, GAS2L1, AHNAK, ELOVL7, PRKAG3, PCYT2, HCRTR1, TYRO3, PIGA, BICD2,
H2BC8, OPLAH, LDLRAP1, CSF1R, PAQR8, DKK3, C1QTNF5, CDH5, IGLON5, PRSS35, MSN, CCL3L3, PLP1, SBNO2, SCN4B, SLC14A1, KIAA1217, GPR34, KCNK13, HAUS8, PPARD, CNTF, GPRC5B, RAPGEF5, CD24,
GLS, HTR2A, MTSS2, WNK1, TTPA, TJAP1, STEAP3, GPR37L1, NXPH3, MS4A6E, DEF6, IRF8, SERPINH1, IGHG3, RASSF4, SLC15A4, DHCR7, NXPH4, C4B_2, LIMS2, MGAT5, MAP6D1, CTSZ, PLS1, ADAMTSL4,
H2BC7, APCDD1, PGM5, RBMS3, ADRA2A, ENHO, IGHG4, MYOC, ICAM1, NEURL1, TSPAN2, PMP22, MICOS10-NBL1, AMPD3, NDRG2, CD22, GIMAP4, GFAP, NHSL1, DDHD1, ABHD3, ABHD6, LY6E, GASK1A, CLEC7A,
MET, S1PR1, MLXIPL, RNF152, USHBP1, LAIR2, KLK6, ERBB3, AK3, FGFR2, COL27A1, SH3PXD2A, ABI3, AOC1, ARID5A, FA2H, ASB4, BAALC, OR10AD1, PACS2, CARD10, IRAG1, ACSS2, ACSS1, TLCD3B,
PNP, BATF3, GAMT, LRRC75A, STARD9, GAB1, TGFB1, NCF2, RASD1, NUF2, INPP5D, FOSL2, UTP14C, TNFRSF1A, MARCHF11, IGSF11, MAL, BCL2A1, PTHLH, RAB3B, OCLN, LILRA6, ITGB2, PRPH, SOX17,
SMOX, PM20D1, DESI1, TULP4, GRN, VCL, PRIMA1, DUSP19, ADAM19, SLCO1C1, FGFRL1, GIPC3, KLHDC7A, EGFLAM, KCNA2, LILRA2, FOXN3, AIF1, GCNT2, INPP5J, PLTP, ECEL1, TMC7, ADAMTS2, MCOLN3,
ABCC9, GPAM, TMEM140, FSTL1, ANO3, SLC1A4, TMEM100, STAT3, FNBP1, HTRA1, CSF3R, ANXA2, MPZL1, FCGR2B, ENTPD1, ATP1B2, CAPN3, DPF3, MMRN2, IL33, CXCL12, STBD1, IGSF6, TMOD1, MS4A6A,
KCNJ10, NEBL, ADGRF5, ST6GAL1, GJC3, GPR4, CCL15, PLPP3, TNFSF8, KIF13B, CALCA, CABLES1, EPB41L2, ALDH1A1, CIPC, BLNK, RASSF2, STK32A, C4B, SERPINB1, SLAIN1, CSDC2, CRHR1, PAQR6, ARSG,
C1QB, SUSD2, NRBP2, TAGLN2, CCL18, FCGR2C, ABCC6, KCNJ16, SLC7A5, ITPKB, MYO1F, SLC4A4, APPL2, SLA, TREM2, YPEL2, PROM1, HELZ2, PTPN18, CORO2A, UGT8, PTPN6, ARHGAP11A, CX3CR1, FGFR3,
SLC7A11, MAP4K4, FAM186A, FJX1, TIPE2, LILRA4, TTYH1, CDC42EP4, ACAA1, FADS2, CST3, FLT1, SPARC, EFHD1, CYYR1, QDPR, VASN, LMO2, ADGRL4, RAB7B, TENT5C, ANXA4, TGFB3, CCL23, SFXN5,
NIBAN1, GPR68, LAYN, SMYD1, RBM47, PLA2G6, P4HA1, PYHIN1, ATF6B, MICALL1, ERFL, NOS1, MT1X, ZDHHC22, NTRK2, IRF5, EGFL7, SPARCL1, CD53, PPP1R1B, TGM2, SLC5A7, FOXJ1, CLMN, GJA1,
EML1, FAM53B, EDNRB, PLAU, ARHGEF19, CD68, TBC1D10A, NEFL, PDGFB, GPX3, TEK, SLC25A22, H2BC10, EPX, APBA1, PLOD1, SDF2L1, SIGLEC6, ESPL1, PDLIM2, GRIN3B, CLDN5, CRIPTO3, CHODL, ADGRE5,
SV2C, PIK3C2B, PDZPH1P, TMEM151B, SEPTIN1, PHOX2A, DAO, NR4A3, RGS4, RIMKLA, PECAM1, TLR2, STARD4, LINC02210-CRHR1, GRAMD2B, LYZ, TMEM120B, CCL3L1, LRP4, SLC1A2, PHOX2B, ITIH3, KCNS1, CD81, ARC,
TMEM198B, PADI2, CD109, INSIG1, SYCP3, RHOBTB1, ADAM17, NFASC, PAPSS2, SOAT1, UNC93B1, SNX20, DOCK8, LPO, ATP8B1, RHOG, KCNJ2, MCAM, TYROBP, ASPA, TMEM132A, ITGAM, SLC3A2, TMEM63A, KCTD3,
MT3, CLIC1, ICOSLG, CEBPA, CD37, PRRG4, USP53, EFHD2, SLCO1A2, C2CD4D, TGFBR2, H2BC21, F11R, ARHGAP36, LY9, HTR1D, ELOVL6, RFX4, MT-ATP6, IGHG2, STOML3, HEXA, CD63, ATP13A5, RHBDL3,
PRKCH, ITGB5, FRMD8P1, FABP5, SERPIND1, SSC5D, LILRB2, PTPRB, ATP1B3, GOLM1, IGFBP5, MMP15, LCP1, PTPRC, TST, HSD3B7, ASPG, LGI4, SLC43A3, C4A, TPBGL, ALDOC
